Organism: Homo sapiens
Source: Enrichr library LINCS L1000 Chem Pert
Set type: genes differentially expressed after treatment with a drug or compound
Resource: https://clue.io/

Up-regulated or higher (146):
- ABCB6 (ATP binding cassette subfamily B member 6 (LAN blood group))
- ABHD6 (abhydrolase domain containing 6, acylglycerol lipase)
- ABR (ABR activator of RhoGEF and GTPase)
- ACD (ACD shelterin complex subunit and telomerase recruitment factor)
- ACTL7A (actin like 7A)
- ADGRG1 (adhesion G protein-coupled receptor G1)
- AKR1A1 (aldo-keto reductase family 1 member A1)
- ALG12 (ALG12 alpha-1,6-mannosyltransferase)
- AOX1 (aldehyde oxidase 1)
- AP1S1 (adaptor related protein complex 1 subunit sigma 1)
- APMAP (adipocyte plasma membrane associated protein)
- APOF (apolipoprotein F)
- ARSD (arylsulfatase D)
- ASPN (asporin)
- ATN1 (atrophin 1)
- ATP8B2 (ATPase phospholipid transporting 8B2)
- BAZ2A (bromodomain adjacent to zinc finger domain 2A)
- BCL7C (BAF chromatin remodeling complex subunit BCL7C)
- BMP3 (bone morphogenetic protein 3)
- BRD3OS (BRD3 opposite strand)
- BTF3P11 (basic transcription factor 3 pseudogene 11)
- C2CD5 (C2 calcium dependent domain containing 5)
- CAPRIN1 (cell cycle associated protein 1)
- CAST (calpastatin)
- CCDC30 (coiled-coil domain containing 30)
- CCND2 (cyclin D2)
- COPS7B (COP9 signalosome subunit 7B)
- COPS8 (COP9 signalosome subunit 8)
- CPOX (coproporphyrinogen oxidase)
- CRTAP (cartilage associated protein)
- DBI (diazepam binding inhibitor, acyl-CoA binding protein)
- DECR2 (2,4-dienoyl-CoA reductase 2)
- DEFB1 (defensin beta 1)
- DOCK9 (dedicator of cytokinesis 9)
- DTNA (dystrobrevin alpha)
- EI24 (EI24 autophagy associated transmembrane protein)
- EPHX2 (epoxide hydrolase 2)
- EXOSC4 (exosome component 4)
- FGFR4 (fibroblast growth factor receptor 4)
- FOXM1 (forkhead box M1)
- FSD1 (fibronectin type III and SPRY domain containing 1)
- GALR2 (galanin receptor 2)
- GAPDH (glyceraldehyde-3-phosphate dehydrogenase)
- GFUS (GDP-L-fucose synthase)
- GMFB (glia maturation factor beta)
- GRB7 (growth factor receptor bound protein 7)
- GRK6 (G protein-coupled receptor kinase 6)
- GTPBP8 (GTP binding protein 8)
- H2BC8 (H2B clustered histone 8)
- HAVCR1 (hepatitis A virus cellular receptor 1)
- HLA-DRA (major histocompatibility complex, class II, DR alpha)
- HUS1 (HUS1 checkpoint clamp component)
- IDUA (alpha-L-iduronidase)
- IER3 (immediate early response 3)
- IGHM (immunoglobulin heavy constant mu)
- IGHMBP2 (immunoglobulin mu DNA binding protein 2)
- IL22RA1 (interleukin 22 receptor subunit alpha 1)
- IMPG1 (interphotoreceptor matrix proteoglycan 1)
- INF2 (inverted formin 2)
- IPO7 (importin 7)
- ITGA4 (integrin subunit alpha 4)
- ITGB1BP1 (integrin subunit beta 1 binding protein 1)
- ITPK1 (inositol-tetrakisphosphate 1-kinase)
- ITPKC (inositol-trisphosphate 3-kinase C)
- ITPR1 (inositol 1,4,5-trisphosphate receptor type 1)
- JAG2 (jagged canonical Notch ligand 2)
- KLK8 (kallikrein related peptidase 8)
- KRT19P2 (keratin 19 pseudogene 2)
- KRT31 (keratin 31)
- KRT6A (keratin 6A)
- LEPR (leptin receptor)
- LGALS8 (galectin 8)
- LGR4 (leucine rich repeat containing G protein-coupled receptor 4)
- LMO4 (LIM domain only 4)
- LMX1B (LIM homeobox transcription factor 1 beta)
- LOC100508797
- LOXL2 (lysyl oxidase like 2)
- LY75 (lymphocyte antigen 75)
- MAB21L1 (mab-21 like 1)
- MAP2K3 (mitogen-activated protein kinase kinase 3)
- MARS1 (methionyl-tRNA synthetase 1)
- MDN1 (midasin AAA ATPase 1)
- MPP3 (MAGUK p55 scaffold protein 3)
- NEU2 (neuraminidase 2)
- NEUROD6 (neuronal differentiation 6)
- NOX1 (NADPH oxidase 1)
- NPM1 (nucleophosmin 1)
- NPR1 (natriuretic peptide receptor 1)
- NPR2 (natriuretic peptide receptor 2)
- NPRL3 (NPR3 like, GATOR1 complex subunit)
- NQO2 (N-ribosyldihydronicotinamide:quinone dehydrogenase 2)
- NRIP3 (nuclear receptor interacting protein 3)
- NRXN2 (neurexin 2)
- NTRK2 (neurotrophic receptor tyrosine kinase 2)
- OPTN (optineurin)
- OR10J1 (olfactory receptor family 10 subfamily J member 1)
- P2RY2 (purinergic receptor P2Y2)
- PATJ (PATJ crumbs cell polarity complex component)
- PCBD1 (pterin-4 alpha-carbinolamine dehydratase 1)
- PCNA (proliferating cell nuclear antigen)
- PCSK2 (proprotein convertase subtilisin/kexin type 2)
- PMS2P1 (PMS1 homolog 2, mismatch repair system component pseudogene 1)
- POGLUT2 (protein O-glucosyltransferase 2)
- PPP1R14B (protein phosphatase 1 regulatory inhibitor subunit 14B)
- PPP2R5D (protein phosphatase 2 regulatory subunit B'delta)
- PPP6R1 (protein phosphatase 6 regulatory subunit 1)
- PRKX (protein kinase cAMP-dependent X-linked catalytic subunit)
- PRR14 (proline rich 14)
- PRR16 (proline rich 16)
- PSMF1 (proteasome inhibitor subunit 1)
- PSORS1C2 (psoriasis susceptibility 1 candidate 2)
- PTPRF (protein tyrosine phosphatase receptor type F)
- QPCTL (glutaminyl-peptide cyclotransferase like)
- RABEPK (Rab9 effector protein with kelch motifs)
- RBM34 (RNA binding motif protein 34)
- RELB (RELB proto-oncogene, NF-kB subunit)
- RNF167 (ring finger protein 167)
- RPAIN (RPA interacting protein)
- RPL3 (ribosomal protein L3)
- SCYL3 (SCY1 like pseudokinase 3)
- SMPD1 (sphingomyelin phosphodiesterase 1)
- SNX11 (sorting nexin 11)
- SOS2 (SOS Ras/Rho guanine nucleotide exchange factor 2)
- STK38 (serine/threonine kinase 38)
- SYT1 (synaptotagmin 1)
- SYT11 (synaptotagmin 11)
- TAF1D (TATA-box binding protein associated factor, RNA polymerase I subunit D)
- TAPBPL (TAP binding protein like)
- TAX1BP1 (Tax1 binding protein 1)
- TBC1D1 (TBC1 domain family member 1)
- TBX10 (T-box transcription factor 10)
- TCEAL4 (transcription elongation factor A like 4)
- TCP10L3 (t-complex 10 like 3 (pseudogene))
- TCP11L1 (t-complex 11 like 1)
- TIMP3 (TIMP metallopeptidase inhibitor 3)
- TJAP1 (tight junction associated protein 1)
- TM4SF1 (transmembrane 4 L six family member 1)
- TM6SF1 (transmembrane 6 superfamily member 1)
- TMEM161A (transmembrane protein 161A)
- TMPRSS3 (transmembrane serine protease 3)
- TSKU (tsukushi, small leucine rich proteoglycan)
- TXNRD1 (thioredoxin reductase 1)
- WNT6 (Wnt family member 6)
- WSB1 (WD repeat and SOCS box containing 1)
- YME1L1 (YME1 like 1 ATPase)
- ZNF10 (zinc finger protein 10)

Down-regulated or lower (83):
ACTN2, ADAMTS7, AGO2, AHNAK, AKR1C1, AP1M2, AQP1, ARHGAP35, ARPP19, ASXL2, ATF4, ATP2C1, ATP5PO, ATP6V0A2, ATP6V1F, ATXN7L1, B9D2, BABAM2, BCAT1, BCKDK, C1orf159, C2orf72, C6orf62, CACTIN, CALU,
CAP2, CASP10, CASP6, CBLB, CCDC33, CCDC40, CCL5, CCNF, CD47, CD86, CD8A, CEP83, CHKA, CLDN7, CNPPD1, CPNE6, CREBBP, CSTF1, CYP2A7, DCP1A, DHRS2, DICER1, DLEC1, DNASE1L1, DPYD,
DSCR4, EBAG9, EHMT1, ERBB3, ETV5, FGFR2, GAS2, GNB5, GOLPH3L, GUCY1B1, H2AC11, HFE, HNF4A, KDELR2, MELK, NTRK2, NXT1, PAPPA2, PGRMC1, POLE2, PRB1, PSMC6, PTGS1, RALGDS, SATB1,
SLC35F6, SZRD1, TMEM267, TOR1A, YJU2, ZNF287, ZNF862, ZNF91

Gene set: CPC001 HCC515 24H-l-cis-diltiazem-10.0
